CPC006 RKO 6H-manumycin a-10.0
Homo sapiens, Enrichr library LINCS L1000 Chem Pert

Set type: genes differentially expressed after treatment with a drug or compound
Resource: https://clue.io/

Up-regulated or higher (123):
- SLC27A3 (solute carrier family 27 member 3)
- NPEPL1 (aminopeptidase like 1)
- PRY (PTPN13 like Y-linked)
- EHBP1 (EH domain binding protein 1)
- H2BC8 (H2B clustered histone 8)
- ACAA2 (acetyl-CoA acyltransferase 2)
- DICER1 (dicer 1, ribonuclease III)
- ASIC2 (acid sensing ion channel subunit 2)
- NR0B1 (nuclear receptor subfamily 0 group B member 1)
- ITGB3 (integrin subunit beta 3)
- LOX (lysyl oxidase)
- ACOX1 (acyl-CoA oxidase 1)
- ZNF132 (zinc finger protein 132)
- FBXO9 (F-box protein 9)
- GM2A (ganglioside GM2 activator)
- LGI2 (leucine rich repeat LGI family member 2)
- NQO2 (N-ribosyldihydronicotinamide:quinone dehydrogenase 2)
- ARHGAP33 (Rho GTPase activating protein 33)
- APOE (apolipoprotein E)
- PPP2R5D (protein phosphatase 2 regulatory subunit B'delta)
- JMJD7 (jumonji domain containing 7)
- ADCY2 (adenylate cyclase 2)
- RNASEH2A (ribonuclease H2 subunit A)
- NOS3 (nitric oxide synthase 3)
- REEP5 (receptor accessory protein 5)
- DKFZP434A062 (uncharacterized LOC26102)
- REEP4 (receptor accessory protein 4)
- AP3S2 (adaptor related protein complex 3 subunit sigma 2)
- EN1 (engrailed homeobox 1)
- FNDC3A (fibronectin type III domain containing 3A)
- SOX11 (SRY-box transcription factor 11)
- CYP2R1 (cytochrome P450 family 2 subfamily R member 1)
- RREB1 (ras responsive element binding protein 1)
- ARID1A (AT-rich interaction domain 1A)
- VEGFA (vascular endothelial growth factor A)
- ERBB3 (erb-b2 receptor tyrosine kinase 3)
- CLCC1 (chloride channel CLIC like 1)
- AOX1 (aldehyde oxidase 1)
- TRIM3 (tripartite motif containing 3)
- AKAP13 (A-kinase anchoring protein 13)
- GK2 (glycerol kinase 2)
- CCDC25 (coiled-coil domain containing 25)
- ATP8A1 (ATPase phospholipid transporting 8A1)
- ZNF586 (zinc finger protein 586)
- WASHC3 (WASH complex subunit 3)
- AHCYL2 (adenosylhomocysteinase like 2)
- KIF5C (kinesin family member 5C)
- IL17RC (interleukin 17 receptor C)
- OLFML2B (olfactomedin like 2B)
- RAD50 (RAD50 double strand break repair protein)
- CORO1A (coronin 1A)
- YIPF1 (Yip1 domain family member 1)
- RAB11FIP2 (RAB11 family interacting protein 2)
- PYGL (glycogen phosphorylase L)
- A4GALT (alpha 1,4-galactosyltransferase (P1PK blood group))
- INF2 (inverted formin 2)
- PKP3 (plakophilin 3)
- CEP72 (centrosomal protein 72)
- MAU2 (MAU2 sister chromatid cohesion factor)
- GJB3 (gap junction protein beta 3)
- P4HA2 (prolyl 4-hydroxylase subunit alpha 2)
- MAGEB2 (MAGE family member B2)
- GOSR1 (golgi SNAP receptor complex member 1)
- ARHGAP35 (Rho GTPase activating protein 35)
- IPO7 (importin 7)
- NPHP4 (nephrocystin 4)
- H4C1 (H4 clustered histone 1)
- RAB27A (RAB27A, member RAS oncogene family)
- UBQLN2 (ubiquilin 2)
- NR0B2 (nuclear receptor subfamily 0 group B member 2)
- CLEC16A (C-type lectin domain containing 16A)
- HSPH1 (heat shock protein family H (Hsp110) member 1)
- DCLK1 (doublecortin like kinase 1)
- HNF4G (hepatocyte nuclear factor 4 gamma)
- ADRB2 (adrenoceptor beta 2)
- AURKA (aurora kinase A)
- ADH5 (alcohol dehydrogenase 5 (class III), chi polypeptide)
- TM4SF1 (transmembrane 4 L six family member 1)
- CXCL9 (C-X-C motif chemokine ligand 9)
- PTK2B (protein tyrosine kinase 2 beta)
- CIB2 (calcium and integrin binding family member 2)
- PRCP (prolylcarboxypeptidase)
- RAB3GAP1 (RAB3 GTPase activating protein catalytic subunit 1)
- ISOC1 (isochorismatase domain containing 1)
- ODR4 (odr-4 GPCR localization factor homolog)
- C11orf71 (chromosome 11 open reading frame 71)
- CHML (CHM like Rab escort protein)
- PTMA (prothymosin alpha)
- LGR4 (leucine rich repeat containing G protein-coupled receptor 4)
- OAS1 (2'-5'-oligoadenylate synthetase 1)
- PRR16 (proline rich 16)
- CEP104 (centrosomal protein 104)
- NRP2 (neuropilin 2)
- HSP90B1 (heat shock protein 90 beta family member 1)
- AQP1 (aquaporin 1 (Colton blood group))
- TAF4 (TATA-box binding protein associated factor 4)
- AP2S1 (adaptor related protein complex 2 subunit sigma 1)
- PPP1R14B (protein phosphatase 1 regulatory inhibitor subunit 14B)
- PKLR (pyruvate kinase L/R)
- NOX4 (NADPH oxidase 4)
- NOSIP (nitric oxide synthase interacting protein)
- MPC2 (mitochondrial pyruvate carrier 2)
- AKAP9 (A-kinase anchoring protein 9)
- EPOR (erythropoietin receptor)
- APIP (APAF1 interacting protein)
- RPA1 (replication protein A1)
- BSPRY (B-box and SPRY domain containing)
- DEFB1 (defensin beta 1)
- RTN3 (reticulon 3)
- CCDC59 (coiled-coil domain containing 59)
- TCP10L3 (t-complex 10 like 3 (pseudogene))
- CHAF1B (chromatin assembly factor 1 subunit B)
- ARL6IP4 (ARF like GTPase 6 interacting protein 4)
- NREP (neuronal regeneration related protein)
- CRB1 (crumbs cell polarity complex component 1)
- CCR9 (C-C motif chemokine receptor 9)
- PSMD10 (proteasome 26S subunit, non-ATPase 10)
- ITPR1 (inositol 1,4,5-trisphosphate receptor type 1)
- ZNF10 (zinc finger protein 10)
- AKAP8L (A-kinase anchoring protein 8 like)
- PHGDH (phosphoglycerate dehydrogenase)
- SLC30A10 (solute carrier family 30 member 10)
- AVEN (apoptosis and caspase activation inhibitor)

Down-regulated or lower (62):
- AHNAK (AHNAK nucleoprotein)
- AIMP2 (aminoacyl tRNA synthetase complex interacting multifunctional protein 2)
- AKR1C1 (aldo-keto reductase family 1 member C1)
- ALDH9A1 (aldehyde dehydrogenase 9 family member A1)
- ALDOA (aldolase, fructose-bisphosphate A)
- APMAP (adipocyte plasma membrane associated protein)
- ARHGAP28 (Rho GTPase activating protein 28)
- ARID3B (AT-rich interaction domain 3B)
- ASB4 (ankyrin repeat and SOCS box containing 4)
- ASF1A (anti-silencing function 1A histone chaperone)
- BLVRA (biliverdin reductase A)
- BOP1 (BOP1 ribosomal biogenesis factor)
- CAPN1 (calpain 1)
- CARMIL1 (capping protein regulator and myosin 1 linker 1)
- CDC14B (cell division cycle 14B)
- CDC5L (cell division cycle 5 like)
- CEP83 (centrosomal protein 83)
- CLEC1B (C-type lectin domain family 1 member B)
- COPE (coat protein complex I subunit epsilon)
- CRYZ (crystallin zeta)
- CTNNA1 (catenin alpha 1)
- CUL9 (cullin 9)
- CYBB (cytochrome b-245 beta chain)
- DCAF6 (DDB1 and CUL4 associated factor 6)
- DENND3 (DENN domain containing 3)
- DNAJC4 (DnaJ heat shock protein family (Hsp40) member C4)
- DSP (desmoplakin)
- DUSP1 (dual specificity phosphatase 1)
- EBP (EBP cholestenol delta-isomerase)
- EGFR (epidermal growth factor receptor)
- ELK4 (ETS transcription factor ELK4)
- ENPP1 (ectonucleotide pyrophosphatase/phosphodiesterase 1)
- EPHA3 (EPH receptor A3)
- FKBP4 (FKBP prolyl isomerase 4)
- GATA2 (GATA binding protein 2)
- GP2 (glycoprotein 2)
- H2BC8 (H2B clustered histone 8)
- HLA-DRA (major histocompatibility complex, class II, DR alpha)
- HRH3 (histamine receptor H3)
- HTR3A (5-hydroxytryptamine receptor 3A)
- HTRA1 (HtrA serine peptidase 1)
- IGF2R (insulin like growth factor 2 receptor)
- IL6ST (interleukin 6 cytokine family signal transducer)
- ITGA2B (integrin subunit alpha 2b)
- JMJD6 (jumonji domain containing 6, arginine demethylase and lysine hydroxylase)
- LPGAT1 (lysophosphatidylglycerol acyltransferase 1)
- MAP7 (microtubule associated protein 7)
- NHLRC2 (NHL repeat containing 2)
- NUP188 (nucleoporin 188)
- OR2W1 (olfactory receptor family 2 subfamily W member 1)
- PLEKHH3 (pleckstrin homology, MyTH4 and FERM domain containing H3)
- PPP1R17 (protein phosphatase 1 regulatory subunit 17)
- PSME2 (proteasome activator subunit 2)
- RFX5 (regulatory factor X5)
- SASH3 (SAM and SH3 domain containing 3)
- SHTN1 (shootin 1)
- SPDL1 (spindle apparatus coiled-coil protein 1)
- SPSB3 (splA/ryanodine receptor domain and SOCS box containing 3)
- STX1A (syntaxin 1A)
- TBP (TATA-box binding protein)
- UGGT1 (UDP-glucose glycoprotein glucosyltransferase 1)
- WNT6 (Wnt family member 6)
